Gene set: Ibuprofen-54 mg/kg in Corn Oil-Rat-Kidney-3d
Species: Rattus norvegicus
Database: Enrichr library DrugMatrix
Set type: genes differentially expressed in rat or human cells and tissues after a compound
Resource: https://ntp.niehs.nih.gov/drugmatrix/

Up-regulated or higher (327):
Aadat, Abhd17c, Acadl, Acss2, Acta2, Acyp1, Adra1b, Auh, Agrn, Ahcy, Aif1, Akr7a3, Aldh6a1, Anapc5, Ankrd13c, Anpep, Anxa1, Araf, Arf4, Arf5, Arhgef7, Arl2bp, Aspa, Aspg, Atp5mf,
Atp6ap2, Atp6v0e2, Atp6v1f, Bbs2, Bri3, Btf3, Bzw1, C10h5orf15, C1qa, C1qb, C1qc, Canx, Ccl6, Cdc42, Cdc50a, Cdo1, Cela1, Chmp6, Chpt1, Cldnd1, Clec4a3, Clk2, Clta, Cltc, Cltrn,
Cndp1, Col4a1, Comt, Cr1l, Cryab, Crym, Csrp1, Cstb, Ctsh, Cxxc5, Dcn, Ddit4l, Defb1, Derl1, Dis3l, Dnaja2, Dnajc8, Dpm2, Dpp4, Dpys, Dstn, Dusp7, Echs1, Egf, Ei24,
Eif2s2, Eln, Enpep, Ephx1, Ephx2, Eps8, Ethe1, Etnk1, Ezr, Fads1, Fam120a, Farsb, Fat1, Fbxl5, Flna, Fth1, Fxyd2, Gal, Gamt, Gatm, Gchfr, Gclm, Gdi2, Glyatl2, Gpm6a,
Gprc5c, Gsr, Gsta2, Gstp1, Gucy1b2, Hacl1, Hdac6, Hibadh, Hif1a, Hmgb1, Hnrnpm, Hrk, Hsbp1, Hypk, Immt, Imp4, Ints13, Irf2bpl, Irf7, Itgb1, Kank1, Kat2b, Kdelr2, Khk, Kiaa1191,
Kif15, Kifc1, Pnp, Kmt5a, Krt7, Lamtor2, Ldha, Ldhal1, Lgals3bp, Lgals8, Lgalsl, Lmbrd1, LOC100910973, LOC103690178, LOC494529, Loxl1, Lrp2, Lrpprc, Lyz2, Macrod1, Mccc1, Mdh2, Mepce, Mgp, Mif,
Mpst, Mrpl27, Mrpl28, Mrps30, Mrps7, Mtch2, Mtmr11, Mtss1, Ncbp1, Ndel1, Ndfip1, Ndrg1, Ndufa3, Ndufb8, Ndufs2, Ndufs6, Nek7, Nfe2l2, Nfib, Nifk, Nisch, Nme2, Nptn, Nr1h4, Nudt4,
Oas1k, Osgin1, Pck1, Pdia3, Pdk2, Pdlim4, Per1, Pex5, Pfdn5, Pgcka1, Picalm, Plbd2, Plekhb2, Plod2, Pnrc1, Pnrc2, Ppfia4, Ppp1cc, Ppp1r1a, Ppp1r1b, Ppp2r1b, Prdx1, Prkar1a, Psat1, Psenen,
Psma6, Psmb4, Psmc1, Psme1, Ptgds, Pts, Pttg1ip, Purb, Pxmp4, Qki, Rab29, Rab5if, Rack1, Ran, Rdh16, Ren, Rexo2, Rfc1, RGD1564906, RGD1565157, Rida, Ripk4, Rmi1, Rnf128, Rnf19a,
Rnls, Rpl10, Rpl13a, Rpl23, Rpl29, Rpl32, Rpl35a, Rps10, Rps17, Rps20, Rps3a, Rps5, Rps6, Rps8, Rpsa, Rufy1, Sae1, Sctr, Sdhd, Secisbp2l, Selenof, Selenoh, Slc22a1, Slc22a12, Slc22a2,
Slc25a25, Slc25a30, Slc38a3, Slc45a3, Slc7a12, Slco1a1, Smndc1, Snrpb, Snx2, Sod1, Son, Sostdc1, Spcs3, Spp2, Srsf11, Srsf5, Ssrp1, Stard10, Stt3b, Sub1, Tagln, Tceal9, Tff3, Tfrc, Tgoln2,
Thada, Thap4, Timm23, Tmbim6, Tmed10, Tmed2, Tmed7, Tmed9, Tmem128, Tmem176a, Tmem205, Tmem223, Tmem50a, Tmlhe, Tmub1, Tnc, Tpm2, Tpm4, Trak1, Trap1, Trappc6a, Trmt2a, Tsc22d1, Tspan12, Tspan3,
Tuba1b, Uba2, Ube2b, Ubl3, Ugp2, Umod, Upb1, Uqcc2, Uqcrc2, Uqcrh, Urah, Usp18, Vdac3, Vegfa, Vim, Vps29, Vwf, Washc3, Wdr1, Xpo7, Xylb, Yipf5, Zc3h15-ps3, Zfand6, Zfp638,
Zfp746, Zwint

Down-regulated or lower (273):
Tpcn1, Copz1, Slc3a2, Asic3, Hrg, Prodh2, Slpi, Acsm2, Nudt16l1, Acaa1b, Bola3, Cycs, Gsta3, Atp5mc3, Nlgn2, Nipsnap1, Cwc27, Vps51, Ankrd10, Bpnt1, Txn1, Iah1, Ankrd46, Slc4a4, Abtb2,
Tns1, Rps19, Cisd1, Glmp, Psmb3, Selenop, Ibsp, Plac8, Kctd6, Pfdn1, Sptbn1, Ywhah, Banf1, Cisd3, Pcmtd2, Hnrnpk, Prc1, Slc35b4, Fmc1, Pcbp1, Rere, Urod, Maf, Sumo3, Slc3a1,
Papss1, G6pc1, Tbca, Med1, Epcam, Popdc2, Furin, Plpbp, Ppp4r3a, Atp6v1c1, Kcna2, Nrep, Pmvk, Gldc, Nherf1, Acaa2, Rbbp7, Il33, Sparc, LOC302085, Podxl, Timm17a, Hexa, Hspa8, Scn4a,
Map2k5, Dusp2, Pah, Cryz, Taldo1, Txndc15, Anapc2, Rab17, Grhpr, Rtl8a, Degs1, Coprs, Chst10, Smad5, Nptxr, Cxcl16, Dram2, Prelid1, Sert1, Atp1b1, Rbpms2, Me1, Slc7a7, Ptprj, Prph,
Rbis, Prpsap2, Pbld1, Tor1b, Acy1, Mrps23, Mrps5, Mgat3, Glb1, Pkig, Thnsl2, Dus1l, Pecr, Ptpn23, Pcsk7, Gc, Ndufb5, Tcp1, Mrpl10, Grn, Rpl12, Hadhb, Cpq, Taf13, RT1-Da,
Plpp3, Jun, Plat, Gatad1, Msrb1, Actl6a, Selenbp1, Rybp, Psmd4, Eif4g2, Tpt1, Calml4, Manba, Ctdsp1, Dhrs3, Stmn1, Klk1b3, Hao2, Fam111a, Tmem256, Snw1, Cops4, Katnbl1, Tpp1, Myh9,
Rps11, Ghdc, Sephs2, Gstt3, RT1-DMb, Vdac2, Kti12, Cfl1, Atp5po, Asxl1, Ltap1, Isg20l1, Bet1l, Igsf11, Bcap31, Rai14, Cyp2e1, Glul, Timm8a1, Dapk1, Dio1, Lsm10, Pnpla2, Sf3b2, Pacsin2,
Baat, Dlat, Ddc, Glod5, Sesn1, Pyroxd2, Slc6a18, Cavin3, Atp5f1a, Rps15, Cpt1a, Pdcd6ip, Ggh, Cx3cl1, Tmem14c, Nat8f3, Ndufa10l1, Pgk1, St3gal6, C18h18orf32, Mmp2, Slc19a1, Mpp1, Sars1, Mrpl41,
Calb1, Tomm22, Hadh, Med20, Sap130, Retsat, HIST1H4B, Atp5mc2, Pabir1, Fos, Slc6a8, Chd1l, Igfbp5, Pccb, Uso1, Fbln5, Gpx3, Inhbe, Bloc1s2, Lrpap1, Eci3, Clpx, C13h1orf115, Pklr, Dcxr,
Cox7b, Ugdh, Lrrc42, Ndufa5, Rbp1, Phb2, Perp, Trim32, Rhoc, Mag, Tubb4b, Cd74, Wdr83os, Pgam1, Ctss, Kmt2b, Mtarc2, Park7, Akap4, Smagp, Xpo1, Tmt1a, Faap24, Capn15, Adora3,
Bkgd, Fn3k, Usp5, Acsl4, Hspe1, Odc1, Tacr1, Sdhb, Fibp, Abca2, Slc37a4, Atp6v0b, Mpc1, Galnt11, Crtap, Tst, Macroh2a1, Lamp1, Pitpnb, Agxt2, Sat2, Hmga2, Samm50
